Organism: Rattus norvegicus
Source: Enrichr library DrugMatrix
Set type: genes differentially expressed in rat or human cells and tissues after a compound
Resource: https://ntp.niehs.nih.gov/drugmatrix/

Up-regulated or higher (312):
Abcc3, Ppp2ca, Plcg1, Zfp36l2, Id3, Fbln2, Acsl4, Serpina3c, Cdkn2c, Rnf10, Gda, Gpx3, Hnrnpm, Kifc1, Htra3, Cox7a2l, Dync1li2, Sdcbp, Fbln5, Wipf1, C18h18orf32, Cstb, Bst1, Atp6v1c1, Dab2ip,
Anapc11, Jam2, Tgoln2, Fgf9, Lmod2, Spcs3, Kat2b, Ndufa10l1, Itga7, Trim72, Tmem256, Tspan3, Eif5, Csrp1, Pole4, Fgl2, Igfbp5, Maged2, Gclm, Sft2d1, Hspb8, Tbc1d22b, Tns1, Apoe, Ddi2,
Enc1, Aifm1, Nme1, Cnn3, Tubb5, Cdipt, Pdlim1, Rps10, Ccdc80, Cdv3l1, Tprg1l, Col6a3, Tmpo, Fstl1, Col14a1, Col6a1, Ndufb8, Tagln2, Sf3b2, Cycs, Psmd2, Rpsa, Rpl39, Wbp1l, Hnrnpk,
C17h6orf62-ps1, Psma1, Cdc42, Myh11, Cd48, Adam15, Gpc1, Mfap5, Furin, Trim63, Adora3, Rpl23, Aoc3, Clu, Sparc, Stk10, Resf1, Gpnmb, Hacd1, Ik, Per1, Pecr, H1f0, Nrep, Gc,
Degs1, Col5a1, Dpp7, Col1a1, Scn7a, RGD1561181, Kmt5c, Ccn3, Rab11fip5, Fxyd2, Pts, Map4k3, Fhl1, Tgfb3, Sparcl1, Dcn, Anxa1, Sptbn1, Mtarc2, Tpm2, Psme4, Eif3g, Nedd4, Mmp15, Nrbp2,
LOC120101643, Ehd2, Lrrfip2, Myh9, Abcb6, Hipk1, Actn2, Tcp1, Nlgn2, Slc38a2, Acta2, Cisd1, Nid2, Gbe1, Flna, Mmp2, Gnb1, Myadm, Ece1, Mrfap1, Tjp1, Lix1l, Ubqln1, Copa, Rps6,
Anxa2, Bcas2, Cd63, Akt1, Nit1, Plod2, Map3k12, Cavin2, Postn, Plekha1, Zfp36l1, Hmgb2, Cox6a2, Atg16l1, Gask1b, Calm3, Dstn, Rps20, Uso1, Tnni3, Sumo3, Tceal9, Lurap1l, Pitpnb, Hspa8,
Gstp1, Tuba1b, Lig1, Serping1, Ctbs, Eln, Coa5, Vps29, Slco2b1, Nap1l4, Atp5mc1, Hexa, Atp1b1, Fmc1, Fabp4, Anxa5, Cx3cl1, Rpl12, Fam111a, Bsg, Nit2, Tmed2, Adamts9, Phb2, Ndufa5,
Lamp1, Slc7a6, Abra, Alas1, Ccn2, Npy, Lhfpl6, Col4a5, Dst, Dpagt1, Npc2, Itgb1bp2, Pdp1, Col4a1, Xirp1, Cav1, Cavin3, Nek7, Itm2c, Tram1, Xpo7, Mrpl17, LOC685548, Sae1, Txn1,
Cdk1, Lamtor1, Stmn1, Mgp, Cnn1, Rnpep, Srsf5, Atf3, Tagln, S100a4, Rpl10, Hadhb, Penk, Selenop, Ets1, Ltbp4, Rpl10a, Loxl1, Pttg1ip, Pdia3, Dennd5a, Ptgis, Ccdc47, Tmem50a, Lamb1,
Adamts1, Apoc1, Agl, Sln, Laptm4b, Podxl, Pnrc1, Csrp3, Bckdhb, Cox8b, Retsat, Vwf, Rhoc, Agrn, Adprhl1, Cops9, Rpl32, Akr1a1, Zeb1, Tln1, Trappc2, Pcolce, Rps15, Arhgap21, Ptgfrn,
Vim, Rraga, Hao2, Septin2, Prdx2, Lrp1, Rarres2, Tubb4b, Tpm4, Clic2, Dus1l, Wbp2, Mims1, Serp1, Abcf1, Tsc22d1, Mybpc3, Prdx1, Gja1, Lmcd1, Alb, Atp5po, Mcrip2, Snw1, Prc1,
Pnp, Ipo7, LOC100125365, Npm1, Rps19, Pdk4, Slc25a4, Pdlim3, Fkbp1a, Dek, Psmb3, Cops4

Down-regulated or lower (287):
Spink8, Lamtor2, Hk1, Ehd4, Idh3g, Tmem14c, Hprt1, Rps8, Fth1, Ckm, Decr1, Phldb1, Auh, Ca14, Ibsp, Sorbs2, Ppif, Pln, Hhatl, Acta1, Txlnb, Ybx1, Idh3a, Pkig, Ivd,
Timm10, Atp5mc2, Micos10, Mknk1, Ngdn, Eif4e, Klf4, Hand1, Use1, Atp5pb, Tmem65, RGD1561117, Churc1, Mrps23, Timm21, Nars2, Ndufaf8, Sirt5, Baat, Sod1, Vrk3, Cidea, Ldhd, Acsl1, Tpm1,
Mpc1, Tmcc2, Rab3a, L3mbtl2, Nme2, Rpl6, Clpx, Cryab, Tbc1d14, Cxxc5, Apoo, Zfx, Rpl29, Lynx1, Fos, Vps51, Tacr1, Dohh, Ppp4r1, Mrps30, Cs, Pdk1, Mrps9, Mtmr2, Rbis,
Ucp2, Pabir1, Kiaa1191, Uqcrh, Immt, Sod2, Qki, Mrps12, Dcxr, Wsb2, Timm17a, Csde1, Chpt1, Slc4a1ap, Slc25a20, Plpp3, Cpt2, Pgm2, Ndufb7, Mrpl45, Anp32e, Sypl1, Dnpep, Selenow, Pgk1,
Papola, Irf7, G0s2, Cpt1b, Phospho1, Smad5, Coq3, Acadm, Efnb3, Palm2akap2, S100a1, Cox5a, Cnot10, Atp5f1a, Wdr18, Acss2, Ccng1, Arid2, Sugp2, LOC690109, Pxmp2, Rps11, Mrps7, Araf, Ndufs2,
Gabarap, Slc12a7, Pklr, Hsbp1, Mfn2, Chchd3, Slc30a9, Hmga2, Psma5, Cox10, Rnaset2, Psmc2, Thap3, Ahdc1, Btbd1, Ran, Pkdcc, Hibadh, Nnt, Napa, Zswim8, Crat, Dusp7, Macrod1, Mrpl42,
Dnajb9, Inpp5a, Vegfa, Clns1a, Psmb7, Mon1b, Rasl10b, Sdhd, Ndufb5, Slc48a1, Cops2, Pacc1, Dhrs7c, Depp1, Atp5mf, Ola1, Mrpl16, Emc10, Mrpl4, Scn1b, Atp5mc3, Sgta, Bag1, Bmal1, Ldb3,
Mrpl41, Marchf6, Acadl, Ramp2, Ndufb10, Fyttd1, Egln1, Perp, St3gal6, Nfib, Acads, Vtn, Fam162a, Alkbh3, C1qbp, Dhrs11, Vegfb, Fitm1, Atp5f1d, Efr3a, Rufy3, Dnlz, Rtn2, Fzd5, Aldh6a1,
Casq1, LOC364802, Acaa2, Gmpr, Egln3, Ctbp1, Mpnd, Yae1, Hspb6, Gnpat, Amfr, Rab11b, Pdk2, Urod, Kcna2, Sorbs1, Pgam1, Pde4dip, Cipc, Psme1, Popdc2, Chkb, Fcf1, Chst10, Mgat3,
Doc2g, Ap1s2, Echs1, Mrps24, Ei24, Mlip, Pmp22, C10h17orf58, Prpsap2, Acot13, Cd74, Hcfc1r1, Nudt4, Mrps35, Hspb7, Ube2b, Mrpl11, Fhl2, Nek9, Vdac2, Babam2, Uqcrc2, Myl3, Ndufv2, Mrpl27,
Ldha, Etfb, Prph, Tsc22d4, Tnni3k, Hopx, Vdac3, Mylk3, Mlycd, Plpbp, Arl6ip5, Hadh, Bckdk, Arf5, Ndufs6, Ddx6, Arl8b, Banf1, Mavs, Gypc, Nr0b2, Ccnd2, Actl6a, Ndufa3, Kgd4,
Map1a, Selenof, Cul3, Tpd52l2, RGD1564906, Ttc1, Obscn, Clybl, Ghdc, Sert1, Lias, Txnip

Gene set: Minoxidil-83 mg/kg in CMC-Rat-Heart-5d
